Scopolamine
Homo sapiens, Enrichr library LINCS L1000 Chem Pert Consensus Sigs

Set type: genes differentially expressed after treatment with a drug or compound
Resource: https://maayanlab.cloud/sigcom-lincs/#/Download

Up-regulated or higher (248):
A2M, ABCA1, ABCC5, ABHD3, ABHD6, ACP5, ACTG2, ADGRG2, ADGRG6, ADNP, AEBP1, ALDH1A2, ALOX15B, AMIGO2, ANKRD10, APOD, AR, ARG2, ARHGDIB, ARHGEF40, ASRGL1, AXL, BAG3, BANP, BASP1,
BCHE, BGN, BRD3, C7, CACYBP, CARMIL1, CASP10, CASP3, CCDC86, CCNF, CD320, CD40, CDC45, CEACAM5, CHIC2, COL2A1, COL4A5, COL4A6, COTL1, CPM, CPS1, CREB1, CREB3L2, CSRP2, CTPS2,
CUX1, CYP26B1, CYP4B1, DAPK1, DCLK1, DDX3X, DES, DNAJA1, DNAJC12, DPYSL3, EDNRA, EDRF1, EHD3, ELAC2, EPB41L3, EPHA3, ESR1, FAM13A, FAM13B, FANCI, FARP1, FBXL7, FBXO21, FCGR3B, FEN1,
FN1, FUS, GCNT3, GPRC5A, GREB1, GRK5, HELLS, HNRNPA1, HNRNPA2B1, HNRNPM, HOXB7, HOXC6, HSPA8, IGF1, IL13RA2, IRAK1, IRS2, ITGB1BP1, KDM7A, KHDRBS3, KIF20A, LAMB1, LEF1, LMO2, LONP2,
LOXL2, LPCAT1, LPP, LRP4, MAF, MAFB, MAGEA12, MAGEA3, MAOB, MARF1, MATN2, MCAM, MCM3, MCM5, MERTK, MFAP3L, MGA, MGLL, MGP, MRM2, MRPL16, MRPS2, MS4A1, MSMB, MTCL1,
MTUS1, MXRA5, MYH10, MYH11, MYLK, NAT1, NAV2, NBEA, NBPF10, NCAPD3, NCOA2, NFIB, NID1, NLGN4X, NOP2, NOP56, NOTCH1, NOTCH2, NOTCH2NLA, NPY1R, NR2F2, NR2F6, NUP50, OAS1, OAS3,
ORC6, OSBPL10, OXA1L, PCDH9, PCNA, PCP4, PCSK5, PDIA4, PDK3, PDLIM3, PDZRN3, PFAS, PIK3C2B, PLAAT3, PLIN2, PLN, PLXNC1, POLG2, POLR3E, POU2AF1, PPARG, PRPF19, PRPS2, PSMD11, PTCH1,
PTPRN2, PUDP, RAB8A, RAD51AP1, RAPGEF5, RASL12, RBM25, RBM26, RBPMS, RERE, REV1, RGS5, RIN2, RREB1, RTN1, S100P, SAMD4A, SAP30, SAXO6, SCRG1, SDC2, SDF2L1, SFRP1, SHC1, SHMT1,
SIK1, SKP2, SLC20A1, SLC26A2, SLC29A1, SLC7A7, SLF2, SLTM, SMC1A, SMS, SNX1, SORBS1, SORD, SPAST, SPOCK1, SPP1, ST6GAL1, STON1, SYNM, SYT1, TBC1D9, TBX3, TEX10, TFAP2C, TGFB1I1,
TMEM51, TNC, TNS1, TOP2A, TPD52, TRAPPC3, TRIM14, TRIM9, TRPS1, TSPAN8, TUBB6, TUBGCP3, UPK1B, USP6NL, USP7, WASHC4, WLS, WWTR1, XPO7, ZBTB1, ZBTB20, ZNF532, ZNF589

Down-regulated or lower (242):
ACLY, ACYP2, ADAMTS1, AHR, AK1, AK4, AKR1B10, AKR1C2, ALCAM, APOC2, APOLD1, AREG, ASNS, ASS1, ATF3, ATOX1, BAMBI, BIK, BMP7, BTF3, BTG3, CA2, CCDC85B, CCL20, CCL5,
CCND1, CCNG1, CD52, CDC42, CDH6, CDKN1A, CEMIP, CFB, CHI3L1, CHMP1B, CHMP2A, CLDN4, CLDN8, CLIC3, COG7, COX4I1, COX7A2, CPA3, CSF1, CST3, CST7, CSTA, CSTB, CXCL12, CXCL8,
CYP1B1, DAXX, DDAH2, DEFB1, DEPP1, DHCR7, DOK5, DSP, DUSP8, E2F2, EGR3, EHF, EIF1, ELF3, EMP1, EMX2, ENO2, EPHX1, ERAP2, ERBB4, ERGIC3, FAM162A, FAM171A1, FCER1A, FEZ1,
FGF9, FLG, FLOT1, FOLR1, FOSL2, FOXD1, FST, FTH1, FTL, GADD45A, GALNT1, GALNT3, GAMT, GAS6, GLO1, GNAI1, GNAS, GRK2, GTPBP8, GUK1, GYPC, GZMB, HACD1, HAS1, HAS2,
HBB, HIGD1A, HLA-A, HLA-B, HOMER1, HPGDS, IFI27, IFITM1, IFITM2, IFITM3, IGFBP4, IL17RB, IL1A, IL32, IL7R, INHBA, INSIG1, IRF6, JUNB, JUP, KLF4, KRT14, KRT16, KRT19, KRT5,
KRT6A, LAMA3, LAMP3, LDLR, LEPR, LIF, LOX, LRRC32, LTF, LY6D, MAFF, MAGT1, MAPKAPK2, MFAP5, MGAT4B, MIF, MLF1, MSMO1, MYH14, MYL12B, NDFIP1, NDUFA3, NDUFB5, NPDC1, NQO1,
NR4A3, NUPR1, PADI2, PENK, PERP, PFKL, PHLDA2, PI3, PKM, PLCB1, PLPP3, PNKP, POLR2L, PPA1, PPIC, PPP1R16B, PRKCH, PSAT1, PSG5, PSMB9, PTGER4, PTX3, PYCARD, RAB27A, RAB33A,
RBP4, RCAN1, RGCC, RHOC, RHOD, RPL10A, RPL14, RPL26L1, RPL36, RPS27L, RPS5, RRAS, S100A14, S100A2, S100A7, S100A8, S100A9, SATB2, SCD, SDC4, SERPINA3, SERPINE2, SHB, SKAP2, SLC2A10,
SLC2A6, SLC7A11, SOSTDC1, SPINT1, SPOCK2, SQSTM1, SST, ST6GALNAC2, STAT4, STC2, TAF10, TARBP1, TFPT, TFRC, TGFBR2, THBS1, TLK2, TMEM38B, TNFAIP3, TNFRSF11B, TNFRSF12A, TNFRSF9, TNFSF10, TNIP1, TNNC1,
TNNT1, TPM4, TPSAB1, TPSB2, TSC22D1, TSPAN31, TTC3, UBE2E3, UBL5, UCHL1, VCAM1, VCAN, WFDC2, XCL1, YIPF5, ZC3H12A, ZMAT3
